Set: CPC002 PC3 24H-BRD-K32501161-10.0
Species: Homo sapiens
Database: Enrichr library LINCS L1000 Chem Pert
Set type: genes differentially expressed after treatment with a drug or compound
Resource: https://clue.io/

Up-regulated or higher (82):
FAM149B1 PPARG ADRA2A EPOR DR1 CDHR1 APOE DYNC2LI1 NRG1 FBXO9 AKR1C2 CRTC3 UBE2C ASMT WIPI1 CDH3 PHKB EMC7 DRD2 C2CD5 DTL KIF2C IKZF1 SNCA CTRB2
HSD17B11 DNAH9 THAP11 CRLF2 CHRNA9 NPC1 ACKR4 JUN CRB1 RBM15B UNC93B1 CPA4 MNAT1 RRP8 CEP76 ASRGL1 TRIM13 DNMT3L ATP2B1 CYP2W1 CBLL1 GRID2 CABP5 NOP14-AS1 IL22RA1
CROCC EDA STUM ADH5 COL1A2 GTSE1 ADAM10 HEMK1 CD40 AP2S1 COL8A2 BAHCC1 HEY1 EPS8L1 CRY2 GREM2 DPM2 ERLIN1 AMDHD2 STXBP2 CYP2J2 STX1A FGA ACTG1 DKFZP434A062
MLF1 ACACA GRM4 CFH DCAF10 ADCY2 CPD

Down-regulated or lower (43):
- ACAA2 (acetyl-CoA acyltransferase 2)
- ACTA1 (actin alpha 1, skeletal muscle)
- ACTR5 (actin related protein 5)
- ANO10 (anoctamin 10)
- APOOL (apolipoprotein O like)
- ARL1 (ARF like GTPase 1)
- ARMH3 (armadillo like helical domain containing 3)
- ASB8 (ankyrin repeat and SOCS box containing 8)
- B4GALT7 (beta-1,4-galactosyltransferase 7)
- BCKDHB (branched chain keto acid dehydrogenase E1 subunit beta)
- CADM4 (cell adhesion molecule 4)
- CNOT4 (CCR4-NOT transcription complex subunit 4)
- COLGALT2 (collagen beta(1-O)galactosyltransferase 2)
- COPZ1 (coat protein complex I subunit zeta 1)
- DKC1 (dyskerin pseudouridine synthase 1)
- DNAJC1 (DnaJ heat shock protein family (Hsp40) member C1)
- DYRK2 (dual specificity tyrosine phosphorylation regulated kinase 2)
- FKBP1A (FKBP prolyl isomerase 1A)
- FLJ11292
- FMO5 (flavin containing dimethylaniline monoxygenase 5)
- FXYD3 (FXYD domain containing ion transport regulator 3)
- GPR65 (G protein-coupled receptor 65)
- HSPH1 (heat shock protein family H (Hsp110) member 1)
- IFFO1 (intermediate filament family orphan 1)
- IFT81 (intraflagellar transport 81)
- KIAA0509
- LYRM1 (LYR motif containing 1)
- MELK (maternal embryonic leucine zipper kinase)
- NRXN2 (neurexin 2)
- NTRK2 (neurotrophic receptor tyrosine kinase 2)
- OXCT1 (3-oxoacid CoA-transferase 1)
- PAFAH1B3 (platelet activating factor acetylhydrolase 1b catalytic subunit 3)
- PHGDH (phosphoglycerate dehydrogenase)
- PMS2P5 (PMS1 homolog 2, mismatch repair system component pseudogene 5)
- RAI14 (retinoic acid induced 14)
- RNMT (RNA guanine-7 methyltransferase)
- TUBB6 (tubulin beta 6 class V)
- ZNF783 (zinc finger protein 783)
- ZNF787 (zinc finger protein 787)
- ZNF79 (zinc finger protein 79)
- ZNHIT2 (zinc finger HIT-type containing 2)
- ZNHIT3 (zinc finger HIT-type containing 3)
- ZNHIT6 (zinc finger HIT-type containing 6)
